Organism: Homo sapiens
Source: Enrichr library LINCS L1000 Chem Pert
Set type: genes differentially expressed after treatment with a drug or compound
Resource: https://clue.io/

Up-regulated or higher (49):
- AASS (aminoadipate-semialdehyde synthase)
- ALDOB (aldolase, fructose-bisphosphate B)
- AMZ2 (archaelysin family metallopeptidase 2)
- ANKRD12 (ankyrin repeat domain 12)
- APEH (acylaminoacyl-peptide hydrolase)
- APOE (apolipoprotein E)
- ATP6V0E1 (ATPase H+ transporting V0 subunit e1)
- ATRX (ATRX chromatin remodeler)
- B3GALT1 (beta-1,3-galactosyltransferase 1)
- BCAN (brevican)
- BCL2L10 (BCL2 like 10)
- BSPRY (B-box and SPRY domain containing)
- CASKIN2 (CASK interacting protein 2)
- CCR9 (C-C motif chemokine receptor 9)
- CD81 (CD81 molecule)
- CDHR1 (cadherin related family member 1)
- CLN3 (CLN3 lysosomal/endosomal transmembrane protein, battenin)
- DAP (death associated protein)
- DICER1 (dicer 1, ribonuclease III)
- EP300 (EP300 lysine acetyltransferase)
- ERGIC3 (ERGIC and golgi 3)
- ERLIN1 (ER lipid raft associated 1)
- FOXC2 (forkhead box C2)
- GJB5 (gap junction protein beta 5)
- HSP90B1 (heat shock protein 90 beta family member 1)
- HSPH1 (heat shock protein family H (Hsp110) member 1)
- ICAM1 (intercellular adhesion molecule 1)
- ICAM3 (intercellular adhesion molecule 3)
- IGHM (immunoglobulin heavy constant mu)
- IL16 (interleukin 16)
- ITGB3 (integrin subunit beta 3)
- MELK (maternal embryonic leucine zipper kinase)
- NPAS1 (neuronal PAS domain protein 1)
- NR2F6 (nuclear receptor subfamily 2 group F member 6)
- NREP (neuronal regeneration related protein)
- PHGDH (phosphoglycerate dehydrogenase)
- PKLR (pyruvate kinase L/R)
- PMPCA (peptidase, mitochondrial processing subunit alpha)
- PNLIPRP2 (pancreatic lipase related protein 2 (gene/pseudogene))
- PODNL1 (podocan like 1)
- POLD4 (DNA polymerase delta 4, accessory subunit)
- PTK2B (protein tyrosine kinase 2 beta)
- RARB (retinoic acid receptor beta)
- SH3BP5 (SH3 domain binding protein 5)
- ST3GAL6 (ST3 beta-galactoside alpha-2,3-sialyltransferase 6)
- SYNGR3 (synaptogyrin 3)
- ZNF586 (zinc finger protein 586)
- ZZEF1 (zinc finger ZZ-type and EF-hand domain containing 1)
- ZZZ3 (zinc finger ZZ-type containing 3)

Down-regulated or lower (14):
- AURKA (aurora kinase A)
- CORO1A (coronin 1A)
- EYA2 (EYA transcriptional coactivator and phosphatase 2)
- GAPDH (glyceraldehyde-3-phosphate dehydrogenase)
- HAVCR1 (hepatitis A virus cellular receptor 1)
- LSR (lipolysis stimulated lipoprotein receptor)
- MCTP1 (multiple C2 and transmembrane domain containing 1)
- NPAS2 (neuronal PAS domain protein 2)
- OTUB1 (OTU deubiquitinase, ubiquitin aldehyde binding 1)
- PLCB3 (phospholipase C beta 3)
- RECK (reversion inducing cysteine rich protein with kazal motifs)
- SPAG7 (sperm associated antigen 7)
- TMCO1 (transmembrane and coiled-coil domains 1)
- TP53BP1 (tumor protein p53 binding protein 1)

Gene set: CPC020 HT29 6H-BRD-A25088322-10.0
